# Cell-essential genes in WM1361A

Organism: Homo sapiens
Source: BioGRID ORCS
Library: Brunello (human) (CRISPRn, knockout, Cas9)
Format: Pool, negative selection
Genes scored: 1561
Analysis: STARS
Study: Cai W (2022), PMID 35657206

KO of the hit gene results in decreased proliferation of cells

Hits (1561):
PTK2 CCDC28A-AS1 RPL9 RPL11 SRSF1 HSPA13 KPNB1 RPS29 PSMA6 WASHC1 HSPE1 TBC1D3I SOD1 COG4 TCP1 DARS1 CLP1 DDX21 TOMM20 DNA2 TANGO6 RABGGTB RPL27 SDHD CCT7
RARS1 MBTPS2 XPO1 EIF2S1 NOP58 TRMT112 IMPACT RUVBL1 PCID2 UTP15 ATP5MF DPH3 ZNHIT2 RBM25 VARS2 VCP COG3 SFPQ PSMG3 TAF2 YRDC NSF HAUS5 CDK1 NARS1
SF3B3 LSM6 BUB3 NKAPD1 GNL3 RPS20 XRCC5 DDX20 PSMB6 URB2 RPL6 ATL2 CPSF6 NRBP1 GTPBP4 RPS6 GPHRB COPS6 LSM7 TIPARP IMP3 PREB LSM5 ARPC3 RACK1
LRR1 EIF4A3 RAE1 TUBGCP3 RPS27A PRMT5 SF3B1 EIF2S2 UBA2 ALG11 SUMO2 KIF18A UQCRB LRRC37A3 GPN1 LYZ RPS17 PSMC5 LAMA3 RPL17 FARSB PRPF38B MDM2 TRAPPC11 NUP107
PSMD11 CDC45 RRM1 RPLP0 RPL18A CCNH RPL18 DDX47 SEPTIN7 MSL1 PSMD3 CCT2 EIF5 SENP6 RFT1 NFS1 DHX36 RPL17-C18orf32 PWP2 KIF11 TRAPPC3 NACA SSRP1 U2AF1 RAB18
PCNA RPS13 VMP1 DTL TBC1D3F DPAGT1 DAD1 SEC63 CDCA8 ANAPC5 DDX55 ZNF597 PSMA4 SRP54 GINS2 PCBP2 RPS24 EXOSC9 HARS1 ELP3 TXN TUBGCP2 DHX15 RPS11 MARS1
TUBB DCTN1 PPIAL4A IBSP PSMB7 IARS2 RPL39 SNRPF RPL21 CENPC HMGCS1 USP17L22 RPL8 DYNC1I2 RPAP2 HRH4 SMC6 ACTR10 DDX19A CABYR PPP1R11 ABCF1 CENPN PSMC3 TUBA1C
USO1 UTP4 DR1 DCTN5 GRPEL1 UBE2L3 MAT2A HSPA9 RNGTT NUP98 RMC1 RPL19 RAP1B POLR2J ORC1 MED11 HNRNPA2B1 TXNL4B MED31 CENPW PSMD14 RPLP2 CIAO1 SPC25 LSM11
NUCLEOLIN ASCC3 PSMA3 ZBTB11 RPS4X PRPF19 RPL35A KMT5A MVK TUBA1B SF3B5 BUD31 POLR2L XPR1 TACC3 CENATAC CPSF2 KARS1 RAN PSMB1 POLD2 CENPM RPS25 TIMM9 TERF2
CDC42 ILK RPL30 GFPT1 MTBP RANGAP1 CPM CWF19L2 TBC1D3D ATP6V1B2 HSCB CCNA2 DHX37 NCBP2 POLR2K ALG13 MZT1 RPL10A ANKLE2 RRP12 ZCRB1 PHB2 SRP19 ACTR2 MED6
RPS26 TUBGCP4 RAD51 COG8 GTF2B ZFC3H1 TBCA PRELID1 MAK16 SCD VPS51 CHD4 MARS2 DIS3 AURKA HAUS3 NUP160 CHAF1A IARS1 PGGT1B UTP20 PRPF40A GALNT13-AS1 EMC7 LSM2
SNRPA1 RPL31 TEX10 TOPBP1 ATP6V1C1 EFL1 SPC24 DDX46 RPL15 CHORDC1 SMC2 RPL26 KRR1 RBM22 PIGX SON UTP3 NAA10 ISCU ANKRD20A1 PSMD6 IPO13 CENPK CCT4 ERH
TIMELESS KANSL1 10896 SARS1 UBA52 RPL23 NPIPA1 NUP155 SBNO1 NUP88 RBM8A EPRS1 RPL13 NBPF10 RBM17 AQR CDC7 PFDN4 WDR3 FRS2 SBDS ECD HEATR1 PSMB2 ZSCAN26
UBE2N EIF3E CCT8 PPIE UPF1 PMPCB RPL37A PSMA2 TBP CRNKL1 USP37 CCT5 METTL16 NUP35 GPHRA BANP POLE DDX10 NDUFS5 GINS3 HCFC1 AADAC CTDP1 LYRM4 TMED10
LIN9 SRSF2 MRPS23 DBR1 POLR3H UBA1 CDK7 RHOA ZNF354A ZC3H11A LTO1 TAS2R10 PMF1 GARS1 PRMT1 U2SURP BTG3 SLC35D4 SNRPD1 RPS3 UTP6 CSTF3 HNRNPC YEATS4 ATP5F1B
NDUFB5 CDK6 RTCB MCMBP CD300LG DDX56 CDRT15P3 PSMD4 PPIAL4F NAA15 EXOC4 ATRIP TAF6 PRSS46P SEM1 GOSR2 ILF2 CLTC DCLRE1B ZNF878 RPS8 MASTL LLPH MMS19 TBC1D3C
MMS22L MRPL4 PSMD12 EXOSC4 RPL35 POLR2G PSMD2 EIF4E HSD17B10 H3-3A RRP1 WDR74 ZMAT2 SCAP YPEL5 DENR RPS15A SLC10A5 ESPL1 MRPS9 PRPF8 TBCE CNKSR2 CEBPZ SEC61G
PIK3AP1 PGS1 ATP5PD TICRR CHAF1B H2BC21 POLR3A RPF2 TUBD1 RBM19 OSBPL1A ATP6V0C SNAPC3 ITGAV DCAF13 VPS25 SKA2 LSM8 STIL STRAP ECT2 SASS6 MED4 MCM2 SRP9
PELP1 PSMB3 METAP2 ZNF521 MRPL55 POLR2B RPL3 RPL7 CPSF3 ISCA1 NOL10 HSPA5 KIF4A SDE2 SNRPD3 SACM1L ATP5F1A EMG1 GMPPB CSE1L XRCC6 CCT3 ANKRD49 WDR73 FNTA
LSG1 EIF3C C19orf53 HAUS4 ATP6V0B MCM6 RPS19 INTS8 POLR2J3 NDC80 CKAP2L ANAPC10 TRIM49 IGBP1 KAT8 RPL27A POLR3B WDR70 NPM1 PHAX AFG2A INO80 GTF2H2 NAT10 FAU
PSMG1 WDR43 WDR7 FBXW11 PPA2 BRK1 PPP6C EEF1A1 TIMM10 PYURF DHX9 NOL9 VPS52 RPS3A NUF2 ZUP1 SKP2 NPLOC4 SMC4 COPB1 UBA5 INCENP FERMT2 SNU13 RSL24D1
BRCA1 RPL37 RPN1 SNRPG AVEN PSMG2 FARSA UTP23 ORC6 OR4M1 GOLGA6A TWNK ETV3L TBL3 GNPAT SUPT6H POLR3C USP17L28 BIRC5 UROD CCAR1 POLA2 RBM39 MR1 NBPF11
PSMB4 WDR1 KHDC4 TBC1D3K RPP40 AKT3 CARM1 PAFAH1B1 RPL34 SMU1 H2BC26 PPP2R2A CDC20 SKA1 UFSP2 RPL24 TGFBR2 USP17L29 ATP5PB SCFD1 GPN2 TRNT1 RAC1 NOP56 PSMB5
TBC1D32 DHX33 HDAC3 MPHOSPH6 MRPS25 OR7E24 PRELID3B USPL1 MCM4 PDCD2 BCAS2 TSR1 TAF1B LARS1 EIF2B1 RAB10 MEMO1 HAUS2 USP7 PRIM2 AARS1 MCM3AP BCL2L2-PABPN1 OGT MIS12
EEF2 TOP2A HSPD1 POLR2A AK6 PTPRC MTREX ZNF569 CYC1 YARS1 ACTR3 LAMTOR3 RPS12 NDUFA1 JMJD6 NDUFS1 CIAO2B POLE2 SNRNP200 EIF1AX QARS1 PAPOLA CPSF4 PRPF38A RIOK3
TIPIN ZNF98 RPL36AL WDR12 LRRC10 DNMT1 RPS9 NOPCHAP1 UTP11 RPA1 NHLRC2 WDR82 PSMC2 COPA RPL23A DNAJC11 CCDC152 ETF1 EIF3H H2AC19 COPS4 CCT6A NPIPB3 RNF8 PNO1
PAF1 CENPE ATP5F1C ENY2 GOLGA6L4 ABT1 GRB2 GINS1 EXOSC6 RPS23 KANSL3 PDRG1 RBIS COPB2 ELP6 ARHGAP11A LYPLAL1 PUF60 SPCS3 CFDP1 NUP214 POP5 10638 HNRNPU CNOT1
NUBP1 BARD1 TBC1D3B TMEM161B DHX30 ANAPC15 SPDL1 ZNF830 MFN2 ZMYM1 ADGRL2 USP17L19 DYNLRB2 HYOU1 CNOT7 PRIM1 DONSON SAP30BP RPP30 MIS18BP1 XRCC3 PFDN6 DUT SS18L2 RFC5
PGK1 PA2G4 NAA35 KIF14 PRIMPOL SF3B2 WDR77 SPDYE6 RAD51AP1 ZNF207 KIN ZC3H6 SLC30A9 CHMP2A PFDN5 COQ2 ATP6V1E1 RPF1 DNTTIP2 HNRNPA0 MRPS18C BCL2L14 EXT1 NRAS SEC22B
TINF2 SNAPC5 CSF1 EIF3B RNF32 LYST NUDT15 RCAN1 RPL14 ATP6V1D SPA17 RPA3 SAE1 MESD CUL3 C1D MRPL20 H3C14 PRR20C TMLHE VPS36 ATP6V1A NDUFA2 GADL1 ADAT2
RAB11A SEC62 SDHC COQ3 ZDHHC17 BEST3 ZNF589 PTPN23 NDUFB3 FER1L6 CKAP5 RPS14 NIM1K CDK11B LINC02909 PYROXD1 THAP1 PCDHA6 HMGCR ALG2 CAPZB PPIAL4C NUP85 ATG16L2 RSBN1L
COA7 ZNG1A INTS1 USP16 HDGF ATP1B3 IL2 SLMAP ISG20L2 NAA25 RNF19A COX6C VPS35 MRPL46 TTC1 TPRKB NCAPG GMNN EIF1AY EXOC2 PPP1R7 NFYB RAD51C CTR9 OTOL1
PCYT1A EIF1AD TUFM FABP2 PPP1CB OTUD4 DEFB130A BUD23 RRM2 TRIM11 NEK2 PSTK TRAPPC4 VARS1 NCAPD2 IGF2BP1 SUZ12 DHPS DDB1 CCND1 DCPS PPP2R5C TTC39C NUDT21 AATF
USP17L25 CYFIP2 METTL14 MRPL39 RRP9 CEP295 NBPF20 H2AC13 NUP58 FIP1L1 THOC3 NEDD8 NSMCE3 GLE1 AKAP13 GARIN6 SNIP1 EIF3I RABGGTA ARFRP1 CHM NPIPB9 DCAF1 CYCS USP17L15
SSR3 NSRP1 BCL2L1 IQCB1 CLNS1A LY75 ACBD6 GK2 CNOT9 GLRX2 RPP21 MRPS14 CHMP6 DNM2 WDR33 TIGD5 CD160 PLK4 MED21 ICE1 FAM185A PARP6 TTC14 HSPE1-MOB4 PHF5A
TP53RK CFL2 RAB42 DEFB107A PPP3CC WDR5 MEIOC RMI1 ZNF736 TAF1 PTTG1 SHOC2 CSH1 IK PDCD10 ARIH1 WSB2 SUGT1 TFG CINP C3orf38 C5orf34 PRR14L PMF1-BGLAP PAXBP1
TLN2 VTA1 PSMD13 IL21 ATP1A1 NOLC1 FRA10AC1 CYB5B GEMIN5 EEF1G MRPS6 CCNB1 RAB9B GAGE12I CFHR1 ZNF781 EIF1 MEI4 LAYN BRIP1 NUDCD3 CDC6 TIMM44 DDX18 AFAP1
PRKAB1 MDN1 CCDC18 GUK1 ZNF627 UTP25 H1-3 FAM133B RTF2 ZNF679 RBMX2 ABCE1 TRAPPC1 RPS18 CPEB3 CCDC144NL ACSL3 KDSR PEX3 XPO5 VPS29 NPC1 ARMC7 HYDIN WDR55
FBXO5 COG5 SLC38A6 BSPH1 SKP1 SDAD1 MRPS16 VMA21 OR4D2 SHQ1 RBBP4 TASOR COP1 PSMD7 TTK MTERF4 UBB TRMT5 HOXB9 DNAJC13 EMC3 NSMCE4A GET1 NegCtrl PIK3C3
TADA2A RNPS1 TBC1D10B ATG9A MIS18A BOP1 PSMA7 LCN9 NOC4L CSTF1 SART3 AIDA SNRNP40 ZNG1E ERVV-2 RPL10 EIF6 SUV39H1 SAP18 IMP4 ARCN1 RPE SMG7 DDX23 IP6K2
CAD GPRASP3 MRPL3 LAS1L SMG6 UBTF PSMG4 NOP2 FDXR ACOX2 SNAPC4 TOM1L1 EXOSC10 ARL2 FBXW7 OR51A4 COPZ1 GTF2H2C SUPV3L1 USP25 DLGAP5 HMGB1 ERAP2 NEDD1 PGM3
UBE3D SINHCAF COPS2 PPAN LYRM7 GFM1 URM1 ALG1L2 IDH3A CFLAR CLEC1B TMEM167A UQCRC2 NCBP1 USP39 ST7 POLR3D RBMX TC2N GAK TAS2R42 RPL7A PPP1R8 MTFMT SNRNP35
PCDHB11 CRIPT CD2BP2 CHMP3 SRSF7 LRRC3B LPCAT3 PEX12 GTF2A2 MRPS10 VPS37A UBA3 REV3L PDXK RGS13 EIF2B3 CIRSR CFAP20 ZNF165 MTHFR SUPT4H1 OR5D14 RPL12 MEPCE TOGARAM1
TRMT2A THOC2 TMEM92 ANAPC16 SRD5A3 XRN1 MTPAP OR5D13 ARHGEF7 ACACA TMEM131 WDR19 ATXN10 MRPL11 SRSF11 RBBP8 NFKB2 SYCP3 TPX2 MRPL30 NSL1 CYTIP TMX2 ISY1 HSD17B12
MPI SETD1B ZNF493 AGAP9 INTS6 SLC25A32 CD300LF DEPDC4 GSPT1 CFAP298 MARK2 SYMPK H2BC15 BMS1 MRPL22 HSP90B1 RPUSD4 THG1L ACBD5 DHODH PLK1 CENPQ HASPIN NOL12 FSIP2
RPS15 CDAN1 SNW1 INTS13 LIX1L SELP POP1 SLC25A20 AZI2 DAP EIF3G PES1 DSCC1 SEC23A NBPF9 GYPE APOBEC3C SMNDC1 BRD4 SPDYE2B GTF3A ORM2 DPY19L1 CCDC32 EXOSC2
LSM3 CFL1 GOLGA8K PDAP1 FKBPL DTYMK MAP3K2 RDH11 UBIAD1 POLR3E PPP6R3 NSMCE2 WEE1 NARS2 TMED2 OR6C65 PNPT1 PPP4R3B OIP5 METTL2B PRKAG1 NUP43 ELP2 CLSTN1 MED15
FTSJ3 GINS4 EIF3CL IL16 CUL4B ZNF626 AP1G1 NOB1 BTAF1 PCDH11X SNAPC1 KRTAP3-1 PTPN11 MCAT INTS14 NAE1 DZIP3 TEX50 VIRMA DNAJC8 RPL32 BCDIN3D HSPA14 SPMIP2 ARHGAP42
KIF23 CRKL DROSHA HNRNPD STX19 TEDC1 PCBP1 POLRMT LUC7L3 EXOC1 AGL PRPF39 ZCCHC12 ARPC4 CYP2C8 RIOK1 RIC1 PRKACA PRPF31 ZNF705A SNRNP48 GOLGA6C NGDN MRPL24 WDR25
VMA12 PTPA RHEB ZRSR2 COX15 USP40 PRDM10 ADRA1A CETN2 LRRK2 USP42 CCM2 CAPN2 SF3B4 ALG1 HSF2 SMN1 SUGP1 NDUFB10 TNNT3 SPATA31A6 TMA16 POLG2 MAP1LC3B2 NOL7
USP17L18 COPS5 ZNHIT6 GOLGA6L10 GAR1 TRIM61 GNG8 ITGB5 SUPT5H AVPR1B RNF170 SMARCAD1 IFIT5 SNRNP25 RINT1 ORC5 SPAG9 UBE2M THOC6 SOCS1 NLRP3 CABIN1 NOC2L HECTD2 SEMG1
PTPRJ MVD STK25 ZBED8 ATP6V1F SYS1 FOXD4L3 TMEM263 DDX52 TIMM23 NPIPB5 BCL10 NPIPB6 TBC1D3L EXOSC8 WDR75 TRPC5OS USP8 TAFAZZIN ARHGEF39 FAM120AOS CTAGE9 BEST4 PMPCA TRPM7
TSEN2 ICE2 NPIPA3 MYNN PHYHIPL COX17 SLC35B2 SRR POTEF TNPO3 CETN1 BRINP2 CFAP77 GLB1L MRPL1 ANAPC4 THNSL1 MRPL33 ZWINT LIN52 TOMM70 EXOSC7 CCDC178 SUPT3H HTR1F
BCCIP RRN3 KRTAP4-6 TEDC2 PRR36 BTF3 MKRN2OS LCMT1 PIGV ANKRD18A OXSM POLR1F NDUFA13 HIRA PTPN22 LYL1 NCSTN GRWD1 SRRM1 TSTD3P MYBPHL OR5M8 POLR3K NPIPA8 POT1
ARF1 ARHGAP5 LRRIQ3 PSMA1 CCP110 RCVRN PRC1 DNAAF2 BMP4 TPR TAF6L SREK1 TUT1 PSENEN SNRPE OR11H2 TPI1 GNAL MRPL27 RBAK-RBAKDN PSMA5 SNRNP70 MYBPC2 VIL1 PHB1
GRIA2 DYNC1H1 HNRNPDL NXF1 ENOPH1 LDHC E4F1 TXNDC9 SERTAD2 ZNF182 ADH4 TSLIG1 CT45A10 HAUS6 TAMM41 NUTF2 UBA6 TLK2 ZNF277 MCRS1 METTL23 DNAJC28 DBF4 MIX23 KNTC1
RGMB CSNK1A1 CPNE6 MPHOSPH10 STEAP1B PDGFD VPS13D GTF2A1 NPIPA5 ABCB7 ISY1-RAB43 RNMT PPIL2 U2AF2 DDX1 RPS7 NSA2 EIF4G1 SMIM9 UFC1 LRRC19 APCS NGLY1 GRB14 DNAJC19
SUCO CSAG3 WDR46 NUP42 CCDC170 TRIM35 GNL2 POP7 AFG3L2 RNASEK TOMM22 MCM5 WASF2 FSHR ARMCX3 PPP1R13B NIPBL CCR1 ARL17A VEZT MICAL2 DEFB131B ZNF529 DAPL1 TOMM40
NFYC PEX1 INTS5 ZFAND1 PPP4C DLD NOL6 SSU72 RECQL SYNCRIP POLR2C COA6 RCL1 USP30 USP10 VTI1B MAP2K4 RGPD5 ZNF705G PPID ANAPC2 CAPRIN2 PRORP ELAVL1 EEF1E1
SF1 BAZ1A COPE TFAM OPA1 TEX12 FANCL RPL4 HAPSTR1 ZNF335 ZNF404 SHLD1 OFD1 RCOR3 NEBL COASY ILF3 ZFP1 ORC3 PLEKHB1 EIF2B4 RSRC2 GPATCH2 BSN ARMC3
ACVR1B ACTR5 ALDOA RPAP3 SLC25A17 DLG5 SARS2 XPA STN1 NUP93 TFDP2 ZMYND12 ZBTB38 CCDC137 ABCD3 STARD6 PRKDC USP17L8 CHMP5 STX8 TTI2 NCKAP1 IFNK MED10 ZNF644
HLTF NLE1 RWDD2B NOP10 9142 HUWE1 CBL TSACC STK3 GGNBP2 PWP1 TVP23C JTB MEAF6 PSMD1 OR5K2 G6PC2 GALNTL6 MFSD1 RPSA PRDM8 MRNIP IPO7 LAGE3 DGKK
FAM209B BORCS5 PAK1IP1 NDUFB8 PLA2R1 MFAP5 BIRC2 EIF2S3 SSB DLX2 NegCtrlIntron

Cells: WM1361A (Melanoma Cell Line)
Setup: Timecourse, 24 Days
Phenotype: cell proliferation
